Organism: Rattus norvegicus
Source: Enrichr library TG GATES 2020
Set type: genes differentially expressed in rat or human cells and tissues after a compound
Resource: https://toxico.nibiohn.go.jp/english/

Genes (488):
6430548M08Rikl Abcb1a Abcc3 Abcg1 Abhd1 Abhd2 Ablim1 Ablim3 Acad10 Acmsd Acsl5 Acsm5 Actn1 Adgre1 Adgre5 Adgrv1 Adh4 Adora2b Aif1 Akr1b7 Akr1d1 Aldh1a1 Aldh1b1 ALDR5 Amotl2
Ankrd44 Anxa3 Dao Ap1s2 Apbb1ip Apoa4 Apobec1 Apol9a Aqp11 Arhgap11a Arhgap18 Arhgap9 Arhgdib Arhgef26 Arhgef3 Arl11 Arl16 Arl6ip1 Armc9 Arpc1b Arrb2 Arrdc3 Asah1 Asl Atg10
Atp11c Atp13a2 Atp1b1 Atp8a1 Atp8b4 Avpr1a Bag3 BCL2A1A Bcl6 Bdh2 Blvra Bub1 C1qa C1qb C1qc Ca2 Ca3 Calhm2 Camk2d Casp1 Cblc Cbll1 Ccl5 Ccl6 Ccna2
Ccr5 Cd163 Cd200r1l CD244A Cd300a Cd300c2 Cd38 Cd4 Cd48 Cd53 Cd5l Cd68 Cd74 Cdc50b Cdkn3 Cebpz Cela1 Cenpm Chd1l Cish Clec4a1 Clec4a3 Clec4f Cmtm6 Cmya5
Cndp1 Cnppd1 Coro1a Coxfa4l3 Cpb1 Cpq Crebl2 Creld2 Crem Crppa Cry1 Crybg2 Cryl1 Crym Csad Csf1r Csgalnact1 Csrp1 Ctla2a Ctss Cttnbp2nl Cxcl9 Cxxc1 Cyba Cybb
Cyp2d4 Cyp3a2 Cyp3a9 Cyp4a8 Cyrib Dab1 Ddhd1 Dhx9 Dnajb11 Dock10 Dock7 Dram1 Dusp1 Eea1 Efna5 Egr1 Ehhadh Elapor1 Elf1 Elovl6 Epha2 Ephx1 Eva1a Evi2b Evl
Ext1 Ezr Fabp4 Fads2 Fam89a Fcer1g Fcgr1a Fcgr3a Fdx2 Fer1l5 Fermt3 Fgl2 Filip1l Fkbp11 Flii Flvcr2 Fmo5 Foxh1 Fxyd2 Fxyd5 Fyb1 Fyn G0s2 Gadd45g Gas5
Gbp2 Gbp7 Gfra3 Gga2 Ggct Glipr1 Gls Gmppb Gnat3 Gngt2 Gpam Gpat4 Gpnmb Gpr68 Gpsm3 Gpt Gramd4 Gsta3 Gucy1b2 Gyg1 Gys2 Gzma H1f0 Hacd3 Hao2
Hbb-b1 Hcfc2 Hck Hcst Hdac2 Hdc Helz2 Hm13 Hmox1 Hnrnpa1 Hnrnpu Hopx Hpcal1 Hpgd Hpgds Hsd17b2 Hsd17b6 Hsp90b1 Hspa5 Hspb1 Hyal3 Hyou1 Icam2 Ier3 Ifi44l
Ifitm1 Ifngr1 Ifrd1 Igfbp1 Igfbp2 Igll2 Igsf6 Il10ra Il1b Il33 Il7r Inhba Inhbe Ip6k2 Iqgap1 Isyna1 Itgal Itgb2 Elk3 Kctd9 Kiaa0040 Klf10 Klf4 Klf6 Klrd1
Klrg1 Lancl1 Laptm5 Lcp1 Lcp2 Lepr Lgals3 Lgmn Lilra5 LILRB4A Lims2 LOC100909928 LOC102546432 LOC102552343 Lox Lpxn Lrp11 Lrrc40 Lrrc8c Lsp1 Lst1 Lurap1l Ly86 Ly96 Lypd1
Mafb Magi3 Manf Map4k1 Marcks Masp2 Mbnl3 Mcm6 Mef2c Meox2 Mertk Mettl15 Mfhas1 Mgll Mgst2 Mki67 Msh3 Msn Mt2 Mup4l1 MUP8 Myadm Mylip Naaa Napsa
Ncald Ncapg2 Nckap1l Ndc1 Nectin3 Nedd4l Neu2 Nim1k Nox4 Nqo1 Nr4a1 Nrep Nrros Nupr1 Nusap1 Oaf Obp3 Opn3 Otulinl P2ry10b Pabpc1l2a Pak1ip1 Parp9 Pdcl3 Pde4b
Pdia4 Per2 Pggt1b Phlda3 Pip4k2a Pira2 Pla2g2a Pla2g2d Pla2g4a Plaat3 Plau Plbd1 Pld4 Plekhb1 Plscr1 Plvap Poteml2 Pou6f1 Ppp1r9b Ppp2r1b Ppp2r5e Ppp3cb Prc1 Prkag2 Prkcb
Prlr Prune2 Psat1 Psmb10 Psmb9 Pter Ptgs1 Ptpn18 Ptprc Ptpro Pttg1 Pycard R3hdm2 Rab11fip5 Rab32 Rac2 Rad23a Rapgef5 Rasa3 Rassf4 Rbl1 Rbms1 Rbp7 Rcan2 Rchy1
Rcsd1 Rell1 Rgs16 Rgs4 Ripk3 Ripk4 Rnd3 Rnf152 Rnf19b Rprm Rrm1 RT1-Ba RT1-Da Rtn4 Rtn4rl1 Rtp3 Rtp4 Rusc2 S100a10 S100a11 S100a4 Sall1 Sash3 Sbk1 Sdf2l1
Sebox Serpina7 Serpinb9 Sez6 Sh3bgrl3 Shcbp1 Sik2 Simc1 Slc10a2 Slc15a3 Slc16a13 Slc17a3 Slc17a4 Slc1a2 Slc22a30 Slc22a5 Slc22a8 Slc25a24 Slc25a25 Slc26a1 Slc29a1 Slc38a3 Ca1 Slc46a1 Slc4a4
Slc7a7 Slc8a1 Slco1a4 Slco3a1 Slfn2 Slfn9 Smc2 Smpdl3a Spic Spin2b Srd5a1 Ssr3 Stac3 Stau2 Stk10 Stk17b Sult2a6 Tacc3 Tcf19 Tfec Tgfb1 Thbd Tk1 Tle1 Tlr1
Tlr2 Tlr8 Tmed3 Tmem120a Tmem150a Tmem252 Tmem38b Tmem98 Tmt1b Tnfaip8l2 Tnfrsf14 Trim24 Trim36 Trio Tsc22d1 Tspan13 Tsx Ttpal Tubb5 Twnk Tyrobp Ugt2b1 Ugt2b34 Ugt2b34l1 Unc93b1
Vasp Vav1 Vopp1 Wipf1 Wsb1 Wwc2 Xpnpep2 Zdhhc23 Zfas1 Zfp367 Zfp90 Zfp933 Zmiz2

Gene set: 14d CSA
